Set: CRCGN012_HEPG2_24H:O04
Species: Homo sapiens
Database: Harmonizome dataset Carcinogenome Chemical Perturbation Carcinogenicity Signatures
Description: geldanamycin 2.5 um perturbation at 24 h in HEPG2 (Carcinogenome)
Set type: small molecule perturbation
Association: gene-small molecule perturbation associations by differential expression of gene following small molecule perturbation
Measurement: gene expression by L1000 assay

Increased expression (1000):
GSTZ1 P4HA2 HSPA1A H2BC21 CDK7 TM9SF2 LCN2 E2F2 DUSP14 TIMP2 UBE2L6 BAG3 HSPB1 FOXO4 MSRA FAM20B SMIM40 TWF2 CGRRF1 GOLT1B BNIP3L STIMATE CYTH1 ZNF362 UGDH
FRS2 BAD TMEM156 IMPG2 ASB7 H2BC12 TP53BP2 MYEF2 PKD2L2 PURG ABL1 MBTD1 INSL5 PHAF1 VHL SPACA1 EPN3 DHRS7 ABHD4 PLA2G2F ZBTB3 TAF13 NUDT9 CEP97 VN1R1
PAQR5 TXNL4B PRDM9 AP4E1 DNM1L FABP2 B3GALT5 EED ATP11B CFAP43 VAV3 ZNF286A NDUFAF5 ETV3 FBXO7 ADI1 CCDC144A FZD7 GNGT1 NHERF2 DGKE USP53 POU3F4 ZNF214 IL2
PPP1R13B OR2W1 FOXJ3 C5AR2 CASS4 HERC6 TRIM49B GAN VGLL4 SEMA3D MTRF1L HMGCR ZNF254 DYNLT3 P2RY10 PRKCD IMPG1 PAK4 FBXO22 DNAJC28 SEC14L4 TBC1D22B BCO1 UBQLN2 KNL1
GPR85 EXOC6B RFX3 RAD21L1 TIGD6 METTL16 PTTG2 NCOA3 RAVER2 LCOR HCRTR1 NRDE2 CFAP68 STK10 ZNF585B ORC4 B3GALT1 YPEL5 CYSLTR1 ELAC1 GRIK4 TIMM50 TFAP2A ZKSCAN4 ACOXL
PBOV1 KRTAP9-9 H1-5 ZNF780B POU6F2 PPIAL4H TEX13A GLRA3 ZNF157 KIRREL1 PPP2R5E PTPN21 AKAP5 GLRA1 DSTYK BMP3 HUNK NDUFAF7 MYO10 EFNA2 SPRYD7 LAP3 P2RX2 RFPL1 CCDC121
TAS2R9 TM9SF3 DCAF13 PACS1 FOXB1 POU4F3 INPP4B ADRA1A ZIC4 POU1F1 MROH9 ZNF345 OR3A2 COQ8B BCL2L11 ADRA1B HOXA2 UCP1 ZNF234 PPP2R5A ZBTB33 ANP32D ADAMTS8 THSD4 BTBD7
ZNF37A TEX12 MTMR7 MCHR1 LRRTM4 TMEM109 ZNF225 H2BC17 MLNR ZNF549 NOX3 SPICE1 PRKN ADAMTS20 SMNDC1 CNTN5 GNB5 ZNF471 GABRB2 OR2J3 BEST2 PAPOLB GABRA3 MCF2L2 ELOA2
ZNF749 NEUROG2 BTC IL17F OR2B2 TERF2IP ZDHHC7 OR2J2 IL26 LRPAP1 FGF8 OR3A1 NPBWR2 MC5R SLC35F5 CD22 ZBTB7C FASTKD5 GUCA2B CTAGE1 ZNF391 FUT1 OXCT1 GALR1 TFR2
CFLAR ALOXE3 FLT4 ZNF155 GRIN2B FOXE3 SLC25A30 MAGIX PRCP MFSD6 ERMAP GP5 RIMS1 PDE12 DIAPH3 PHF13 TNFSF18 GCM2 NEU2 B3GALT2 NPHP1 VPS37C JPH2 SYN3 EXD3
ADGB ZNF675 NR3C1 DRD3 AGBL3 IFNA8 THNSL1 GCNT4 IFNA5 CEMP1 GPER1 CLDN14 TRPC3 CNTNAP3B ZNF674 ANKS1B MS4A12 PLP2 NIPAL3 TLL1 ZNF613 SPO11 F11R PPARGC1B SPATA31C1
GTF2IRD2B USH2A IFNA2 ZFHX3 OR2B6 OPN1SW ZNF80 ATG16L1 LPAR4 GFI1B PDE6C EMC10 OR2F2 MMAB ZNF493 PPIL6 TRPC5 STYK1 RPE65 MYO5A DLGAP1 PPEF2 FSCN2 PCDHGA11 PPM1A
ANO2 FEZF2 ASIC2 OR7A10 GIT2 CWH43 KCNH6 H2BC14 ZFP69B KLRC4 FAABTP TRMT9B H2BC15 DUSP21 FAM135A CPB1 MGAM2 ADGRE5 PDE6H OSBPL9 FGF12 RAD51B TBR1 PLA2G4A LATS1
CARMIL1 MAGEC3 ATP1B1 ATP1B4 PTMS IST1 FOXD2 AQP8 AP1G1 PLA2R1 MAGEB3 IBSP PRKX PLCH1 EPHA3 ADCY10 MNS1 MYH15 THAP9 SOX14 CABP5 PHC3 GPR63 CDKL1 AKAP6
NGRN KRTAP2-3 HSPA4 LBX1 NSUN7 FRMPD4 CMKLR2 TMEM212 FOXD3 VIPAS39 OR11A1 DNAI2 ZKSCAN8 CNOT8 CAB39 NEUROG3 SOX1 LGALS13 FLT3LG TNP2 AMELX ZNF132 TAS2R7 MBTPS1 LGALS12
OCM2 GRIA1 IL3 MED25 BBX CAPN9 TNIP1 RHD LUZP2 ZNF350 ZNG1A CHRNB4 ENTPD2 SLC9A2 TMCO1 MAGEB4 OR7C1 KRTAP1-3 USP3 NXPE4 HS3ST3B1 SLC5A4 CPLX2 SERGEF BMP15
MSI1 SLC35A1 KCNJ3 SCN7A ZNF81 PCDHA3 ZNF154 LRIT1 TRIM56 CCDC106 ZMYM6 FUT9 GNRHR CTNND1 MTNR1A KIF24 SPI1 RALB TBX1 INHBC MTCH1 ZNF460 ZMYM5 GP6 KIAA0408
PDLIM1 SPATA17 CDC14A KLHL36 TMLHE AANAT TAPBP GTPBP10 PRDM13 GRM7 PGM5 GPR18 CRYBA1 KCNK13 PTPN1 ATXN3L PGR TAS2R10 HRH4 KHDRBS2 CD200R1 CRX TACR1 SPOCK3 LAMB4
GLP2R VEZT HSPA1B LBR GABRA5 EDDM3B SNW1 HTR1E SNX13 ATP8B3 NPVF TMEM50A EPHA5 HCRT ZNF407 OPN1MW3 PPP4R3B KCNE1 ASB4 ADGRF1 CD101 FBXO11 PRKG1 XCR1 P2RX3
ONECUT1 H2BC6 LOC100996750 GRIN2A PLAAT2 KLK15 FAM13C LINC02854 APOBR ACTR8 MTSS2 SEMA3E NMBR DDHD2 TAPT1 TAS2R4 FSHR GPR173 CDPF1 DCAF6 MLLT1 COL19A1 TRIM49D2 EFCAB14 CYTH3
RAP1A VPS53 CDY1 KCNH1 HTR7 MKRN3 IFNA16 GHR CCDC186 RRAGA GABPA RNF125 SSTR2 NCK1 R3HCC1L PCDH7 IFNA1 HMHB1 SCN11A CACNA2D1 ZNF682 TESPA1 DOCK10 CYSLTR2 OR10H2
OTUD7B IKZF2 GOLGA6B FPGT-TNNI3K ZNF394 PDE6A MILR1 RASSF8 HBP1 KRT9 EPB41L4A INVS ALX4 AFDN HRK PREX2 PPARA TAAR5 SNTG2 SCAI SLC2A4 NTN1 NACA2 GFM1 FAM204A
PARD6B HTR3B GRM5 KLRB1 ZNF221 MYH4 FZD1 DGKB IFT54 DAZAP2 HTR6 C2CD2 CCDC33 ITGB1 HTRA1 ATRNL1 PMCH KLHL4 PLCL2 HSD17B11 STMN3 ATPAF2 ASCL2 PARP1 ICOS
PCDHB8 EDDM3A SLITRK2 CABP2 H2BC3 IFNA6 SCN10A HID1 NR2E3 GRIK1 RLN1 MSH4 RGS10 AMELY RFX4 RAB40A RPS6KA6 IFT22 S100A5 DDI2 IL4 RERE NR2C2 ZXDB PTK2
TAS2R13 ADAMTSL4 SRD5A3 FGF20 CYP2R1 CAMK4 BSN RXFP3 EPB41 MAPRE2 CNGA1 IQSEC2 CNGB1 PCDH11X PRRG4 HHLA2 TLR3 JUP ST8SIA2 GRN CLXN SPIN2A BLCAP VPS50 ADCYAP1R1
PRKCE ATG3 RHBDL1 CRYGB GK2 GPR25 CYCS ZNF343 OR2H2 H2BC11 RAG2 CALCR TNFRSF11A TLX3 SH2D3C PEDS1 ADRB1 DNMT3A VGLL1 CA4 RHAG MAP1LC3B ATP6V1A ATP2B3 FETUB
PELP1 MMP25 FBXW11 GYPE HTR5A IKZF3 ST7L SPTLC3 ADAM21 IL1B CNKSR2 ZNF235 DOT1L LPA ARHGAP11A TAF7L SOX18 SERINC1 OR7E24 CACNA1C KMT2D COLEC10 RNF17 SCN2B KPNA5
FBXO24 TMEM144 HCN4 NDUFA5 POLH CIRSR HOXB3 CNGB3 NRXN3 QSER1 GREB1 PRDX5 IL15 PSG2 SPATA31A3 CYP2A13 AVPR1A GTPBP8 NHLH2 BMPR2 DCC CORT CRYGA ARHGAP28 IFNW1
AFF3 GSC2 USP6NL CD160 AVPR2 NCK2 CDH9 H4C7 GBX2 GRM1 ELK4 NECTIN1 MORC1 DNAI4 ULBP1 ZNF440 GNAT2 TRIM31 LMTK2 SPATA1 MED6 PITPNM3 PDE5A GNRH1 FKRP
CDH20 MMP26 ATP4B PIK3CA PDHX ZSCAN2 BRSK2 KLHL7 ZCCHC14 SGPP2 PRKAA1 DRD1 PTPN14 SYF2 CCT8L2 CACNA1E HOXD13 MAX KRT12 HOXA6 F2RL2 NOL10 HES2 TMOD2 KIF26B
ATXN2L CD59 NTN3 TH TP73 MYRIP CA7 OR1E1 HSPB3 GPC5 SLC30A4 CFAP46 TAB1 FBXW10B CFHR5 TBX5 ZNF480 TAS2R3 RNF11 CHERP PYGO1 STXBP5L SOX17 TAS2R8 TEF
GPATCH2L CLPX DMTF1 TCEANC2 OR10C1 TEP1 KCNJ14 PON1 SLC6A11 PPP1R3A SSTR1 SRCAP SUV39H2 BRINP2 TEX28 NPY2R HOXB8 PRDM10 RNLS IQCC FGFR2 BTN2A2 WRNIP1 CDH12 WT1
CDK3 KISS1 KLF3 DCAF4 HSF2 DNAJC6 MC3R GRIK3 CRISP1 MRTFA SYTL2 ROS1 RAB30 HTR2A EXOG EPHA7 ANKRD44 NKX2-8 ZBP1 MINAR1 FCN2 DMRT1 TRPC7 FOXL1 IL21R
PACC1 ZNF778 EMILIN2 ADAM20 UBE2L3 OPRM1 ZNF550 CHD6 SGCB ABCD2 CYP2F1 TLR6 IL9 IRGC GABRG3 SRY MSR1 CRTAM OR1A2 SCRN3 NMUR1 YIF1B OMP PLEKHH3 KCNB2
ZNF227 WLS GRB14 SPTLC2 LOC100996709 NPAS1 EPPIN LRP1B WNT1 GIPR LINS1 ATP2C1 CD6 BTNL2 PSEN2 TNFRSF10D PCDHGC3 OSGIN1 RNF103-CHMP3 SNRNP200 GNAI3 CSK DSE SRD5A2 CPLX3
RCAN3 HOXD3 CLDN5 GPR50 GHSR AFAP1 ZNF652 HOXD10 SDCBP ATXN3 EMSY ADPRM GABARAPL2 PLEKHA2 PHF14 CSNK1G1 CYP11B1 PCDHA2 JPH3 PYY ELF4 SLC5A7 MBD5 MMP16 FGD6
PIWIL1 KCNAB3 CBLL1 CAB39L MKRN1 CDC40 PNRC1 NR5A1 SSTR5 MYCT1 TRDMT1 EXO5 AHSA1 SRGAP2 ACP3 MASP1 GPR162 ASIC3 FASN CHRM5 OR1A1 STON1-GTF2A1L KLHL24 SORCS3 IFIH1
GARRE1 PIGH TMEM14B GPR135 SIGLEC8 KCNV1 ARL15 ERC2 HTR1D SCN4A ITGA2B PPP4R4 GPR32 JHY TENT4A GNAT3 RBMXL2 MTMR10 SARAF GJA5 KIAA0513 PGAP3 ZNF667 MMP2 ADAM2
TNFRSF9 SLC22A1 SACM1L ELAVL2 ZNF442 KCNJ13 CHRNA4 SCARF1 STXBP6 ASB8 ADAM18 PROZ KRT3 TBPL1 GEMIN8 TRPC6 JAK3 SPAG8 TUFT1 GJA8 TSSK1B NUDT13 RUNX2 CUL3 ZSCAN12
GRWD1 KLF1 KAT6A INSL6 KTN1 CCNK ZNF226 PNMA3 TRIM46 OTULINL ST3GAL4 MYF5 DLX6 CDK13 EFHC2 PTPN22 UFC1 TDRKH TAS2R16 GALR2 IGF1R GPLD1 ARNT2 ANKRD11 FSTL4

Decreased expression (512):
ZDHHC6, GALE, CNDP2, STUB1, UBE3C, C2CD5, DPH2, GDF15, PLS1, SLC5A6, ABCB6, MRPS16, ETFB, AMDHD2, PPP2R3C, TIMM9, IER3, ANKRD10, DUSP6, CDKN1B, CHMP4B, MYC, PSMG1, INTS3, TUBB6,
PYCR1, NFKBIA, CDC20, TRIB1, ASCC3, CDK4, CETN3, MELK, CCDC86, MRPL12, NLRP2B, RUVBL1, MRPS2, PAFAH1B3, RSU1, POLR2I, PLEKHJ1, DSG2, ARFIP2, PCK2, TCERG1, RXYLT1, TCTN1, TLCD3A, FABP5,
AKAP8, ITGAE, TSPAN4, NIT1, SUV39H1, AURKB, HEATR1, ZNF593, ELAC2, PIK3R4, CCNA2, ADO, SCAND1, UBE2A, IFRD2, PMS1, AGL, HMGA2, POLE2, POLA1, CBR1, SKIC2, GNPDA1, COG4, ICAM3,
DHX29, PUS1, BCS1L, RPP38, GLRX, NENF, LSM6, STAMBP, DDB2, MYBL2, STK25, NIPSNAP1, NFIL3, RPIA, FBXL12, MDN1, NUP85, CHMP6, ZBTB35, ABCE1, GCDH, PREB, FAM216A, IPO4, ACOD1,
ARID5B, TXLNA, MAPK13, POP5, HADH, ICAM1, ASF1B, RBM15B, DAZAP1, RRP9, FOSL1, QTRT1, TIMM10, DUS1L, OXLD1, RRP12, CDK1, PAM16, CD320, POLR3K, NPLOC4, ENOPH1, TOP2A, ACY1, NDUFAF3,
SRMS, CEP55, KIF14, CPNE3, HOOK2, PDCD11, FPGS, DECR1, NCLN, COQ4, UGGT2, IDE, MCAT, SACS, ACADM, PGAM4, LIF, POLR1G, RAP1GAP, SPOUT1, MYL6B, AARS1, NACC2, IBTK, PAGR1,
POLD4, COPS7A, AK8, SOX4, TBC1D10C, NELFB, CCP110, SRRD, PACSIN3, NOC3L, DNAJA3, MRPS7, STX4, PMM2, SPDL1, MSRB1, ATAD3A, ENDOG, MSTO1, RFC5, GMPPB, MTG1, KEAP1, SLC25A11, APBA3,
RPL36, FARSA, LCMT2, SLC35B1, MUS81, BCCIP, AKAP11, FOXM1, PSRC1, PCYT2, ALG6, AKR7A2, DNA2, R3HCC1, RMI1, CPSF4, CENPX, ZNF200, RPA3, MAT2A, WDR43, MORC2, TRIP13, PUS7, TFB1M,
MCM10, SLC25A10, EIF4EBP3, MRPL23, AXIN1, EIF4ENIF1, ERAL1, METTL1, BCL7C, FAH, MAK16, LOC124907782, AGAP4, PFAS, AGMAT, DHRS2, EBNA1BP2, MRPS33, ENTR1, CISD1, BORA, SUCLA2, GYS1, RPS4Y1, EXOSC8,
GTPBP6, BCKDK, MYLK, CCDC92, BOLA1, ARSA, SLF2, PEX10, GADD45GIP1, HTRA2, ICAM2, MEA1, RELB, DHRS4, FKBP3, UQCRQ, GMPPA, ARHGAP5, HAUS7, THTPA, CHST2, TTC4, FIS1, MGA, ASPSCR1,
TRMT13, U2SURP, ARHGAP1, SMYD5, COA3, ECH1, CUTC, PPP3CB, AP1AR, EXO1, TUBG1, SNF8, DUSP5, FUT8, IFT88, TIMM23, GAA, SLC38A10, ARGLU1, AKAP12, ASL, SMARCAL1, EGR1, CENPS-CORT, GATB,
CCDC90B, RSAD1, MAP3K20, ZNF443, GET1, POLR2L, TMEM147, PEPD, EMC9, FTSJ1, GPS1, TMEM208, TRAPPC12, SNRNP40, SMC6, SLC39A4, SQSTM1, SNAPC1, AHCYL1, PIGF, TEX30, NT5DC2, ATP5MC1, CDC7, RPS27L,
WDR18, PPIP5K2, CAPRIN2, ATP5PD, NSMF, PPY, S100A13, BIRC5, CSRNP2, PFKP, FGFR4, PWWP3A, F3, CNPY2, CUEDC2, SURF2, MYG1, NEK4, DECR2, NES, GSPT2, PITPNM1, BBS1, NUP62, NUP88,
WDR3, SLC2A8, GPX4, DPM2, CDC6, BOLA2B, CTPS1, TMEM267, PSME2, SEH1L, SEPHS1, TNNC1, GATM, DDTL, DVL1, NOL8, ZDHHC24, TIMM8B, FASTKD3, MTO1, CAPN3, SPG11, WSB2, MCTS1, ORMDL2,
NOC4L, PYGL, EIF5, JPT1, MRPL46, MYO18A, CLPP, PYROXD1, RNASEH2A, MRPL58, TRMT2A, VKORC1, LDHD, TRIP6, ZNF32, KDM3A, EMC6, MED22, COA4, UQCR11, GEMIN6, PRKDC, FN3KRP, ENTPD6, BTAF1,
BYSL, CDK2, TIPIN, NOP2, WDR12, NAT9, RANGRF, ACP6, TRAPPC8, HGS, USP11, MLST8, GPX7, PTPRE, DNAJC13, GTF3A, STX10, PXMP2, TELO2, AGA, KHDC4, SPRY2, CYBC1, GPATCH2, CSTF3,
LRRC20, BLM, CDC45, TNFRSF12A, CARS2, HACD1, MRPL17, ATP5F1D, RHOB, VCAN, GOLGA3, STAP2, DENND4B, ZNF189, FAAP100, LOC128031832, TGDS, DDX56, PPP1R14B, SDF2L1, B3GAT3, JADE1, UBE2S, PNN, MRPL4,
SERPINB1, TSC1, DFFA, PRRX2, CASP8AP2, MTX1, TASOR2, TIMM17B, MRTO4, NHP2, CDC25B, LSM5, PPP2R3B, YARS1, NDUFAF1, SERPINA2, MRPL35, ENO2, NCAPG2, LAMTOR2, PRPF4, ZNRD2, PHIP, KIF18B, DERA,
EDF1, MID1IP1, EXOC1, HAX1, GPN3, RNF128, REXO4, TSKU, GLDC, INTS6, PDSS1, NPM3, PILRB, SOAT2, URM1, CCNE1, ZNF83, EIF6, HGH1, NOL9, MTERF3, TARS1, AK6, PDZD2, LAS1L,
ZNF146, ARMCX5, BRIX1, MRPS31, ERCC2, P4HB, TSR1, RWDD2B, PSMB10, ENOSF1, CDKN3, KXD1, WASHC4, SRP54, CCND1, TFDP1, NDUFA7, NDUFB1, ACADVL, NSMCE4A, P3H3, FNBP1L, CHAF1A, REX1BD, EIF2B4,
ZBTB24, DSN1, TBP, ZNF672, LZTR1, ANKRD17, WDR77, PMVK, S100A6, POMGNT1, ARMCX3, ZNF302
